Organism: Rattus norvegicus
Source: Enrichr library DrugMatrix
Set type: genes differentially expressed in rat or human cells and tissues after a compound
Resource: https://ntp.niehs.nih.gov/drugmatrix/

Up-regulated or higher (315):
Unc5a Npm1 Aldh6a1 Fmo1 RT1-Da Dock8 Prr14l Scamp2 Sptbn1 Arid2 Alad Sult1a1 Gstp1 Fbxo9 Scnm1 Tmlhe Nlgn2 Mllt6 P4hb Pah Rps10 Pnpla2 Abhd14b Crot Neurl2
Inmt Nedd4 Glul Kmo Nr1h4 Ivns1abp Mgll Acaa1b Psma1 Serp1 Vdac2 Pttg1ip Etnk1 Atp1b1 Pyroxd2 Nit1 Ces1c Hoga1 Ndufb11 Adss2 Psmd11 Tmbim6 UGT1A6 Papss2 Ftcd
Bdh2 Mdh1 Ddx27 Copa Tns1 Rraga Haao Ppp2ca Pbld1 Slc19a1 Aspg Vnn1 Cyb5a Fcgrt Atp6v1c1 Tpt1 Sypl1 Ipmk Slc37a4 Cyp4a8 Emc3 Ndufs7 Ndfip1 Prodh1 Clpx
Macrod1 Acss2 Gclm Maf1 Ppp1cc Mtmr6 Litaf Atp5mc2 Napa Hcfc1r1 Sumo3 Fhl1 Slc22a18 Sds Prdx1 Agrn Ctsh Abhd14a Tcp1 Ttyh3 Mbtps1 Cpt1a Csf2rb Hdac6 Dpp4
Slc27a2 Il33 Slc17a5 Phpt1 Plac8 Adh1c Selenbp1 Ephx1 Mgst1 Anp32e Phb2 LOC103690178 Degs1 Usp5 Commd5 Tst Rnf10 Acy1 Rbpms2 Klf15 Akr7a3 Pgrmc1 Snn Ctbp1 Glyatl2
Rps3a Thada Bri3 Ctdsp1 Pcbp1 Ppp1cb Septin4 Pecr Grn Acadm Ppp2r1b Fah Ak3 Hp1bp3 Cubn LOC120102456 Iah1 Eif5 Mrps31 Sert1 Hadh Chpt1 Ugdh Thnsl2 Atp5pb
Nlrp6 Agpat1 Ahcy Adtrp Txnip Csad Ccni Fbxl5 Lamp1 Pgam1 Sec31a Slc6a13 Tram1 Ethe1 C1qbp Slc25a10 Folr1 Popdc2 Ak4 Clp1 Cth Uso1 Ephx2 Igfbp3 Gamt
Dhtkd1 Rnf19a Stard7 Taldo1 Cul3 Slc22a1 Nherf1 Psmd2 Plau Rap1gap Sgta Nme3 Hacl1 Plekhb2 Ciapin1 Hao2 Rmnd5a Rere Cltrn Psmd3 Acsl1 Cnpy3 Tmt1a Slc3a1 Fbp1
Glod5 Lamtor1 Wbp2 Pabir1 Mrfap1 Pex11a Acaa2 Bkgd Lrpap1 Cpq Slc7a12 Plbd2 Plpbp Nus1 Srsf5 Cryz Acox1 Hadhb Spcs3 Jagn1 Gnb1 Usp2 Decr1 Ezr Ehhadh
Rab11b Fth1 Rnf5 Atp5f1d Ldha Hnrnpk Slc22a12 Pdcd7 Cisd1 Slc6a18 Perp Tmed4 Sod1 Canx Comt Esd Pdk2 Adora3 Slc22a5 Kansl2 Gclc Tmed2 Pck1 Oplah Slco1a1
Cd63 Higd2a Cyp2e1 Src Sf3b2 Coa5 Tmem205 Rnpep Aldh3a2 Fh Ndufa3 Slc7a7 Furin Btbd2 Snx5 Calm3 Sephs2 Eif4g2 C17h6orf62-ps1 Hnmt Dpys Fbxo21 Pnp Larp4b Pxmp4
Ranbp1 C13h1orf115 Hpn Slc25a3 Upb1 Slc13a2 Psma6 Selenop Rack1 Ppcs Fkbp5 Tomm22 Nit2 Guk1 Prpsap2 Bcap31 Rnf181 Kcna2 Gstt3 Pccb Slc48a1 Ddc Smagp Atp6ap2 Hipk1
Slc38a3 St6galnac3 Lypla2 Snx3 Eci3 Sec11a Cnppd1 Tmem252 Cela1 Cd74 Cbx6 Sccpdh Kdelr1 Kiaa1191 Ndrg1

Down-regulated or lower (285):
Aadat, Abhd17c, Acat1, Add3, Agxt2, Akr1a1, Akr1b1, Alas2, Alb, Alcam, Anapc11, Ankrd13c, Anp32a, Anpep, Anxa1, Apcs, Arl6ip5, Asxl1, Atf3, Atp2b1, Atp5f1a, Atp5mc1, Atp5mc3, Atp5mf, Atp6v1f,
B3galnt1, Baat, Banf1, Bckdhb, Bmal1, Bola1, C5h1orf210, Calb1, Calm2, Calml4, Capn15, Cavin1, Ccn2, Ccnt2, Cdc42, Cdh1, Cdkn1c, Cfl1, Chchd3, Chordc1, Clns1a, Col6a3, Cops2, Cops6, Cox7b,
Cpd, Creg1, Cryab, Cstb, Cx3cl1, Cxcl12, Cxxc5, Cycs, Cyp51, Dapk1, Ddit4l, Defb1, Desi2, Dgkg, Diaph1, Dio1, Dnajc15, Dnpep, Dus1l, Dusp11, Dyrk2, Echdc1, Echdc2, Egf, Eif4e,
Eln, Emc10, Enpep, Epcam, Faap24, Fads1, Fahd2a, Fbln5, Fgf9, Flna, Fmc1, Fos, Fxyd2, Galnt2, Gatm, Gbe1, Ggh, Gpm6a, Gpr21, Gpx3, Grhpr, Gsta3, Gucy1b2, H1f0, Hip1,
Hmga2, Hmgb1, Hmox1, Hnrnpm, Hrg, Hspa5, Hspa8, Hspe1, Ibsp, Idi1, Ifrd1, Igfbp5, Immt, Inhbe, Ints13, Irf2bpl, Isyna1, Ivd, Jmjd1c, Kank1, Klc1, Klf4, Klf6, Krt7, Lactb2,
Lamp2, Ldhal1, Lman1, LOC302085, LOC685548, LOC690109, Lrp2, Luc7l2, Lyz2, Map3k12, Marcks, Mdh2, Med1, Micos10, Mmp2, Mpc1, Mrpl16, Mrpl18, Mrpl27, Mrpl28, Mrpl45, Mrpl53, Mrps23, Mrps7, Msl2,
Msmo1, Msrb1, Mxd4, Myh9, Ncbp1, Ndufa10l1, Ndufa5, Ndufb10, Ndufb5, Ndufb7, Ndufb8, Ndufs2, Ndufs6, Ndufv2, Nedd4l, Nedd8, Nf1, Nfib, Nme2, Nnt, Nptxr, Nrep, Nt5e, Nudt4, P4ha1,
Pacc1, Paics, Palm2akap2, Papola, Park7, Pcolce, Pdlim5, Pdpk1, Pfdn5, Plpp3, Pnrc1, Ppp1r1a, Ppp2cb, Ppp4r3a, Prodh2, Prph, Prxl2b, Psma5, Psmb3, Psmb4, Psme2, Psph, PTHR1, Pts, Qki,
Rab17, Ran, Rarres2, Rbis, Rbp1, Rcor1, Retsat, RGD1565157, Rmi1, Rnaset2, Rpl10, Rpl10a, Rpl12, Rpl23, Rpl32, Rpl35a, Rpl39, Rps15, Rps17, Rps19, Rps20, Rps6, Rpsa, S100a16, S100a4,
Sars1, Scn4a, Sdf4, Secisbp2l, Selenow, Sertad2, Skap2, Slc25a30, Slc25a4, Slc4a4, Sod2, Son, Sparc, Spop, Spp1, Srxn1, Stmn1, Stt3b, Tacr1, Tagln, Tagln2, Tardbp, Tbca, Tceal9, Tes,
Tff3, Tfrc, Tgm2, Tgoln2, Tmem183a, Tnc, Tnfsf12, Tpm2, Trak1, Trappc5, Trim35, Trpm7, Tsc22d4, Tspan3, Tuba1b, Tubb4b, Txn1, Tyrobp, Umod, Uqcc2, Uqcrc2, Uqcrh, Urod, Use1, Vegfa,
Vim, Vps51, Washc3, Wbp1l, Wipf1, Wsb2, Ybx1, Ywhah, Zeb1, Zfp36l1

Gene list: Sulfathiazole-2629 mg/kg in Water-Rat-Kidney-3d
